Organism: Homo sapiens
Source: Harmonizome dataset CMAP Signatures of Differentially Expressed Genes for Small Molecules
Set type: small molecule perturbation
Association: gene-small molecule associations by differential expression of gene following small molecule perturbation
Measurement: gene expression by microarray

Increased expression (99):
GOLGA2, NEDD9, ANKZF1, GEM, MT1F, ZNF165, HERPUD1, H2BC11, SLCO4C1, OASL, KLF10, SMIM14, LPIN1, HMOX1, TNFAIP3, CNGB3, ATF3, FUT4, TFDP2, KLHL24, ORAI3, MZF1, NR4A3, RASGRP2, NDRG1,
HMGCS1, N4BP3, FOS, ZBTB10, KLF6, MSMO1, PAQR6, BHLHE40, MT1G, USP48, NDE1, TUBG2, RPS6KA5, TRIM2, PHLDA1, NAB2, IKZF5, NEBL, DDIT3, DDIT4, TBC1D8, CCNG2, SH3BP2, PBXIP1, MAFF,
SAT1, MAP3K1, INSIG1, CHKB, BBS9, PPP1R15A, NEAT1, CYP26A1, PACS1, CGA, EGR3, WIPI1, LZTFL1, IRS2, GRTP1, CD55, ICAM1, SYNGR1, IRF1, MT1HL1, DUSP1, JAKMIP2, SLC7A11, DNAJB9, NR4A2,
CXCR4, KLF2, SQLE, IL4R, NF1, TMEFF1, MT2A, SMAD3, NR4A1, MT1X, HBP1, OAS3, JUN, H2BC17, DUSP4, EGR1, SLC30A1, KIF3C, LDLR, MT1E, MT1H, PILRB, SH2D3A, STK17B

Decreased expression (99):
ARHGEF1, ARL15, CCND3, GJA1, RIPK1, WDR47, CHAF1B, TIPIN, GHR, PTCD1, FAM86C1P, DTWD1, IMPACT, PGP, SLC46A3, GOLGA8B, CLSPN, TUBA3C, MACROH2A2, ERO1A, SHPK, TET3, PIGH, ALKBH4, PKIA,
FAAP24, FAAP100, MYO9A, B4GALT2, INTS9, SLC25A23, XRCC3, CYP2J2, NTHL1, POP1, TIMM50, ZC3H3, PLD3, RPUSD2, NARS2, WDR43, NAT10, ACTR8, SLC31A2, BTBD2, P2RY2, ZNF286A, GAR1, KIF5C, LGALS3BP,
TTC4, RAPGEF6, HLA-J, ERN2, HLA-DRB1, PRR15L, RRP1, OGFRL1, GALNT14, CPTP, RRS1, GPRASP1, ITGA5, FCHO1, MINDY1, CTPS1, ZW10, GNA13, FUT1, VAV1, RNF123, FASTKD1, TRMT2A, LOC100287590, LZTR1,
CWF19L1, LMNB2, C2CD2, EYA2, ZNF205, TUBA4A, PPIF, RPS6KA4, RPP40, ECHDC3, LRFN3, DHX57, KATNBL1, DDX31, ERCC3, RFNG, TEX30, SNIP1, CHMP6, SUPT3H, IP6K1, UTP20, INAVA, DNAJC11

Set: perhexiline-7441
